Organism: Homo sapiens
Source: CM4AI KOLF21J CRISPRi Gene Perturbation Atlas, Harmonizome

Up-regulated genes (238):
TRAM1L1 SLCO1C1 DUSP26 GUK1 CLDN14 LOC124906010 CHMP1A NTF4 REN NPFF CST4 MMP13 RSPH10B TTLL4 KIF23 VWA7 THG1L RRP1 PLAAT4 FNDC1 FABP12 SPEF1 IL17D SKIC2 AIRE
FAM163A DMRTC1B KCNH3 CPSF3 P2RY13 CRIP2 NBPF20 ARL14EPL HMGB4 KLF5 GUCY2D SYT5 SMIM17 LENG8 GPR146 EMCN MISP HSD17B13 IL1R1 TLR2 WFDC11 RLN2 DENND2D TRAF1 HEPACAM
NEMF SLC12A5 SHISA3 KCNA2 SPOCK2 APC2 TEX48 ATG4A MAGEA4 TRIM15 BLNK CYBB FBXL17 FOXB1 SAG MPP4 NMUR2 SAMD8 IPMK PRR22 NDST4 PRPH LSM11 AKAP3 OR10A4
SERINC4 FZD1 ITIH4 VSTM1 CPLX1 ADAT3 CPLANE2 CD300A MFSD6L RSAD2 KRT20 SMIM31 PCDHGA2 MYEOV ACSM4 ACVR1 CATSPERZ OXGR1 C5orf46 SLC39A5 SPMAP2 GTPBP6 OR2I1 MOS SCRG1
NPC1L1 KCNK15 DLL4 RGS11 SUGP2 NOTUM RAX FLT3LG TMC2 COPZ2 NT5C1A CD3D PHLDA1 SKA3 OR2AG2 FANCA IGFL4 DNAI1 ZNF143 SLF2 CCL27 LY6G6C LGR5 KIAA1755 TSLIG2
SVOP GALNT5 CIMIP7 CFAP141 EXOC1L DYNLT3 SPATA18 SFTA2 H3-7 PRR4 SCAMP2 KLK12 SCRT2 GPR61 GREP1 CCNB3 RGPD4 TNFSF15 SYTL3 TMEM215 OAZ3 AWAT1 S100A1 DDX17 HMX3
TDRD6 IL23R EDEM3 RGCC PPP1R14D CABP4 KLRK1 RHBDD1 EBI3 SERPINC1 STARD6 SPMIP3 SMYD4 AMN TP73 EVPL COL20A1 SPDYE12 DEFA6 THPO MAOA BTNL8 PRM1 PLEKHG7 TRPM2
PRR15L DEFB134 SLC16A11 UNC13C HMX2 PPP1R27 CHIT1 MANEAL SERPINA5 OPRK1 SOSTDC1 QSOX1 EDAR TRIM10 PIERCE2 NYX CNGB1 TAS2R46 MRI1 TMEM236 WDR11 CIBAR2 CHRNB4 PI16 TNFRSF6B
CCDC152 TBC1D22A SFMBT1 TMPRSS15 ADAM18 TLDC2 LRRC46 PLK5 OR2A1 PTPRH CDH10 CORO6 ACP3 MBOAT4 CABCOCO1 AZIN2 TRPC5OS RASL10A FOXC2 MILR1 NFKB1 UGT1A7 DYNLL2 ABLIM3 TNFRSF19
RNF112 SLC30A2 H2BW1 CFAP46 IRX5 HAS1 TUBA3E FNDC9 IL16 SLC39A12 ST6GALNAC2 NSFL1C RYR3

Silenced gene: ATP6V0E1
